Set: LJP006 MDAMB231 24H-alvocidib-0.04
Species: Homo sapiens
Database: Enrichr library LINCS L1000 Chem Pert
Set type: genes differentially expressed after treatment with a drug or compound
Resource: https://clue.io/

Up-regulated or higher (39):
LCP1 CD300A ABHD4 SFTPA2 STK26 MYC BTG2 TFPI2 PIK3CD LY86 PRKCH DNTTIP2 CCL5 SPTLC2 CD52 HBEGF SFTPC KLHL21 IGF2BP3 SLC12A7 ZFP36 CXCR4 UTP3 HSPH1 MCOLN1
SGSH RAE1 WT1 PRR7 CEBPA TBX3 FOLR1 STX3 PIP CHERP LRRFIP1 RUNX3 MAFB CYTIP

Down-regulated or lower (48):
PCNA, MTUS1, IGFBP5, KCNN4, GALNT10, CSRP2, TCN1, FGB, SERPINB1, TOP2A, CDA, CKAP4, SLC26A2, STC1, H2AZ2, PPP3CA, COMMD3, CD58, RAC2, MCM3, TCF4, HNRNPA0, ATP9A, AEBP1, CFLAR,
EIF5A, MAPK13, OSBPL8, MAP3K5, ADD3, ELP1, FBN1, VOPP1, TF, AKR1C3, RHOBTB3, KIF20A, H1-0, NET1, BMI1, ANP32E, ALDH1A3, CYBA, GALNT1, ANXA3, DDB2, ANKRD36B, MAP7
